# CPC006 HT29 24H-chemistry 1735-44.4

Organism: Homo sapiens
Source: Enrichr library LINCS L1000 Chem Pert
Set type: genes differentially expressed after treatment with a drug or compound
Resource: https://clue.io/

Up-regulated or higher (50):
ACOX1, ADH5, AKAP13, ALG8, AOX1, APOOL, ASPN, ASRGL1, BCL2L13, BMAL1, BMP7, BRD3OS, C2CD5, CALCRL, CALM1, CBLL1, CCDC25, CDH3, CDHR1, CEP76, CLN3, CNPPD1, CPD, DCUN1D4, DTNA,
EPRS1, ERLIN1, GRID2, IFNA2, IMPDH1, ITSN1, KNG1, KRT5, MLEC, NCAPD2, NMT1, NPBWR2, NPRL3, OGT, PAX4, PLCE1, PMP22, RARB, RRP8, SMC1A, SNCA, SOS2, STX1A, TAF1D, TRIM13

Down-regulated or lower (48):
- PDPK1 (3-phosphoinositide dependent protein kinase 1)
- SLC26A1 (solute carrier family 26 member 1)
- CLN5 (CLN5 lysosomal BMP synthase)
- CD44 (CD44 molecule (IN blood group))
- AHNAK (AHNAK nucleoprotein)
- TMT1A (thiol methyltransferase 1A)
- NOTCH1 (notch receptor 1)
- APOE (apolipoprotein E)
- IDH2 (isocitrate dehydrogenase (NADP(+)) 2)
- XK (X-linked Kx blood group antigen, Kell and VPS13A binding protein)
- CTNNA1 (catenin alpha 1)
- EEF1G (eukaryotic translation elongation factor 1 gamma)
- DGAT1 (diacylglycerol O-acyltransferase 1)
- PRLH (prolactin releasing hormone)
- C10orf95 (chromosome 10 open reading frame 95)
- TFDP1 (transcription factor Dp-1)
- CA12 (carbonic anhydrase 12)
- GRM5 (glutamate metabotropic receptor 5)
- CAP2 (cyclase associated actin cytoskeleton regulatory protein 2)
- CIB2 (calcium and integrin binding family member 2)
- IFNW1 (interferon omega 1)
- KCNG1 (potassium voltage-gated channel modifier subfamily G member 1)
- DTX2 (deltex E3 ubiquitin ligase 2)
- CDK2 (cyclin dependent kinase 2)
- HCG4B (HLA complex group 4B)
- PPP1R17 (protein phosphatase 1 regulatory subunit 17)
- DICER1 (dicer 1, ribonuclease III)
- ATP2B1 (ATPase plasma membrane Ca2+ transporting 1)
- AFF1 (ALF transcription elongation factor 1)
- HLF (HLF transcription factor, PAR bZIP family member)
- ATP7A (ATPase copper transporting alpha)
- DDX17 (DEAD-box helicase 17)
- LAMB4 (laminin subunit beta 4)
- ACSBG1 (acyl-CoA synthetase bubblegum family member 1)
- NUP133 (nucleoporin 133)
- ATXN1 (ataxin 1)
- GULP1 (GULP PTB domain containing engulfment adaptor 1)
- ITCH (itchy E3 ubiquitin protein ligase)
- OPRM1 (opioid receptor mu 1)
- AK2 (adenylate kinase 2)
- EN1 (engrailed homeobox 1)
- DNASE1L1 (deoxyribonuclease 1 like 1)
- ADCK2 (aarF domain containing kinase 2)
- GCNT3 (glucosaminyl (N-acetyl) transferase 3, mucin type)
- DOC2B (double C2 domain beta)
- ITGB4 (integrin subunit beta 4)
- GAR1 (GAR1 ribonucleoprotein)
- AOAH (acyloxyacyl hydrolase)
